Akt1 KO mouse GSE2746 sample 223
Mus musculus, Enrichr library Gene Perturbations from GEO

Study: GSE2746
Set type: genes differentially expressed after knockdown, knockout, mutation or overexpression of the named gene
Resource: http://www.ncbi.nlm.nih.gov/geo/

Up-regulated or higher (316):
Pcolce, Cul7, Vim, Rps28, Col6a2, Sfr1, Adgra2, Creb3l1, Gm6788, Gm16374, Uqcrc1, Uba52, Plagl1, Rcn1, Flna, Serpinf1, Tgfbr2, Fzd2, Slc1a3, Hsp90b1, Scara5, Stt3b, Rps18, Prnp, Tma7,
Fus, Amot, Ass1, Snrpd2, Lmna, Dnm3os, Gapdh, Elob, Grem1, Pfn1, Ifitm3, Ube2c, Ctsk, Gm12508, Rnaset2a, Ifitm2, Lgr5, Fbn2, Pdia5, Plod3, Gm11847, Tcf7l1, Dpysl3, Mrps16, Rpl12,
Fkbp5, Rps2, Fbln1, Ppia, Tnc, Col6a1, Egr1, Klhl13, Serpinh1, Rpn2, Cst3, Gm2710, Thbs1, Vcam1, Septin2, Fgfr2, Acta2, Acat3, Prdx4, Asns, Tpm1, Ppib, Serf2, Twist2, Tnmd,
Fgfr1, Tcf12, Ptn, Selenoh, Spp1, Ybx1, BC094435, Mylip, Cbfb, B2m, Nrp1, Nutf2, LOC100503055, Srpx, Gpc4, Ndufv3, Ppp1r14b, Gsto1, Npm1, Marcks, Nedd4, Actg1, Eif4a1, Mfap4, Col7a1,
Lama4, Pdgfra, Postn, Erdr1x, Litaf, Col8a1, Pygb, D17H6S56E-5, Wls, Rplp2, Rpl36, Myh9, Eef1a1, Tcp1, Tpm4, Ero1a, Peg3, Fbln2, Ptk7, Tubb5, Uqcc2, Pttg1, Rpl10a, Slc7a5, Mest,
Crlf1, Fkbp1a, Dynll1, GM19558, Basp1, B3gnt9, Unc5c, Hmgcs1, Atp5f1b, Zic1, Carm1, Tspan4, Rps18-ps6, Hsp90ab1, Pdia3, Pld3, Acat2, Slc25a4, Ywhab, Thy1, Cald1, Vcan, Rpl4, Epb41l3, Usp22,
Rps21, Asah1, Cd99, Tecr, Timp1, Pebp1, Ap2m1, Gm10269, Thbs3, Fdps, Eno1b, Ccnd3, Eef1g, Nudt21, Tgfb1i1, Scpep1, Sulf2, Tanc1, Cnn3, Zfp703, Copa, Bgn, Rpl15, Apbb2, Cd9,
Neat1, Fau, Pdzrn3, Slc29a1, Cnn2, Myl9, Pkm, Col16a1, Smoc2, H3f3b, H2az2, Cdh11, Dnm1, Vdac2, Fh1, Emp1, Capn6, Rpl37a, Ifitm1, Svep1, Nid2, Fibin, Ndufs2, Nt5dc2, Ncapd2,
Fbn1, Slc39a7, Scap, Col1a2, Hspd1, Hmgb1, Limd2, Scd2, Ftl1, Mt2, Hmgn2-ps1, Col6a3, Cdkn2b, Gnai2, Dpt, Emp3, Gpc1, Cdc16, Mpnd, Sorcs2, Ddah2, Dynlt1a, Aspn, Tgfbi, Olfml3,
Impdh2, Prrx2, Actr2, Ebpl, Rpl35, Zic3, Crtap, Efemp2, Calm2, Nfix, Tomm6, Igf2r, Syt13, Gm4076, Rps10, Rpl39l, Gm10709, Gm10335, Col3a1, Col1a1, Gm8225, Ndufa11, Eif5a, LOC630855, Snhg5,
Rpl31-ps17, Fkbp9, Fstl1, Calr, Kars1, Ccnb2, Ptma, Slc3a2, Mtch1, Cfl1, Itm2c, Pmp22, Ptms, Thbs2, 6820431F20Rik, Tmem223, Ctsa, Rasa3, Dstn, Pcdh18, Aebp1, Actb, Aars1, Penk, Rpl13,
Timm23, Nme4, Rcn3, Fgf7, Sun2, Ldha, Rps27a, Vdr, Adamts1, Has2, Cenpa, Ly6a, Nme2, Msmo1, Hoxc8, Hoxc6, Morf4l1-ps1, Grn, Tuba1b, Rbm3, S100a4, F3, Stmn1, Hmga1b, Col5a1,
Tuba1a, Prrx1, Calu, Galnt2, Ndufa13, Gm12481, Lamp1, Rpl22l1, Gnas, Snai1, Clic1, Tapbp, Cnih1, Cdo1, Grem2, Gng11

Down-regulated or lower (284):
Pacsin2, Atp1b1, H6pd, Klf9, Slc25a3, Pmepa1, Cd151, B4galt1, Mtss1, Vamp8, Arhgdib, Selenop, Mxra8, Macroh2a1, Tacc2, Laptm4b, Arln, Nbl1, Amotl2, Cox6a1, Cxcl15, Nnat, Bex3, C3, Iscu,
Kcnab1, Dnaja1, Uqcr11, Lrp10, Plce1, Ccdc80, Dcxr, Cd200, Rps4l, Saa3, Fth1, Plat, Inmt, Sqstm1, Tmem176b, Ubr4, Wnt4, Smdt1, Rspo1, Arhgef5, Tmem119, Mgst1, Dynll2, 3930401B19Rik, Rps16-ps2,
Man2b1, Zyx, Pbxip1, Rps14, Rnf181, Col4a2, Rras2, Vmp1, Bsg, Rab18, Fmo1, Mmd, Tmeff2, Ccn2, Bnc1, Tpd52, Ptprf, Dap, Stmp1, Ctsl, Slc16a1, Chchd2l2, Rps29, Igfbp6, Nherf1,
Spon2, Clic4, Prg4, Cav1, Hacd4, Npc2, Phc2, Serpinb6b, 1200015M12Rik, Gnpda1, Igfbp4, Id3, Aldh1a1, Tmem45a, Anxa1, Htra1, Tgm2, LOC100505088, S100a11, Tnfrsf12a, Masp1, Cstb, Kdr, Igf1, Loxl1,
Btg2, Ankrd13c, Ptgis, Wt1, Myrf, C1s1, Tor4a, Dkk3, Gabarapl1, Oaz1, Rps26, Gata6, Cldn15, Rhob, Lgals1, Senp3, Id1, S100a10, Tgfb3, Ndfip1, Rps5, Upk3b, Hacd3, Nfkbia, Rpl36al,
Ephx2, Shisa5, Rere, Rhou, Anxa3, Cox14, Ldhb, Alad, Plod2, Fhl1, Ndufa6, Gas6, Rps23, Ogn, Ndufa8, Ecm1, Hoxa5, Tsc22d1, Malat1, H2-T23, Cavin2, Zfp385a, Sap30, Sat1, Tmem176a,
Ctla2a, Ndufa1, Cacnb3, Gask1b, Gsta4, Bst2, Gng5, Ctsd, Vcp, Palld, Xist, Tceal9, Ermp1, Lpl, E430024C06RIK, Igfbp3, S100a6, Isyna1, Bicc1, Syne2, Stard10, Hsp90aa1, 1200016E24RIK, Col4a5, Pcyox1,
Stk26, Col4a1, Gpam, Lbp, Cox6c, Emb, Rpl7a, Slc43a3, Ccn3, H19, Islr, Gsn, Lum, Crip1, Igfbp2, Ltbp3, Cd81, Fn1, Prdx1, Rhoc, Jup, Gm7334, Rpl26, St6gal1, Olfml2b,
Sfrp1, Coxfa4, Hspb1, Rpl34, Tmsb4x, B230219D22Rik, Snta1, Ptgs1, Ubr5, Akt1, Ninj1, Por, Rnf130, Pgrmc1, Rpl17-ps10, Fis1, Cyp1b1, Ren1, Tmem98, Fbln7, Cox19, F11r, Eef2, Cxcl12, Prss12,
Ugt1a10, Actn4, Tes, Mfap5, Aldh1a2, Dhrs3, Oaz1-ps, Grina, Psma2, Mdh2, Igf2, Arpc1b, Cd34, Cdc42ep1, Snrpg, Tm4sf1, Mvb12a, Dcn, Ucp2, Sptbn1, Ahcyl1, Atp5f1d, 6720475J19Rik, Crabp2, S100a16,
Tmbim6, Crip2, Grb10, Timp3, Pdpn, Laptm4a, Slc48a1, Yaf2, Add3, Rpl38, Micos10, Serpine2, Tmem132a, Akap12, Mgp, Podxl, Rbp1, Gm8615, Lgals3, Ier3, Gstm2, Rpl3, Angptl7, Dag1, Gas1,
Lox, Sec14l1, Rps7, Mid1ip1, Gpi1, Gclm, Gpm6a, Ezr, Il33
